Organism: Homo sapiens
Source: Enrichr library Disease Perturbations from GEO
Set type: genes differentially expressed in disease samples or models against controls
Resource: http://www.ncbi.nlm.nih.gov/geo/

Up-regulated or higher (282):
AAGAB, AASDH, ABCA1, ABHD18, ABLIM2, ADA, ADGRL2, ADI1, AFAP1L2, AFG2B, AGO2, AGPS, AIMP2, AK2, AKAP13, ANKAR, ANKRD13C, APOO, AQP3, ARF3, ATF6, BET1, BRME1, BTK, C1orf122,
C5, CABP2, CAPN2, CC2D1B, CCDC136, CCDC66, CCL20, CCND1, CCT6B, CCZ1B, CD164, CDC20, CDK5R1, CEP78, CERS6, CFAP73, CHAF1B, CHD2, CHMP2B, CHST15, CLDN20, CLEC4GP1, CLPX, CNST, COQ7,
COX5B, CSPP1, CTSL, CXADR, CXXC5, DCTN4, DNAJB9, DNAJC15, DNAL4, DNASE2, DORIP1, DUS2, DUSP28, EAF1, EED, ENDOD1, ENDOV, ERLIN1, FAM209B, FARS2, FCGRT, FCRL2, FEN1, FNDC3A, FOXC1,
FUS, GALNT1, GALNT15, GATAD1, GBE1, GGCT, GGCX, GIN1, GXYLT1, H2AC20, HCFC2, HELZ, HKDC1, HNRNPA1P33, HS2ST1, HSDL1, HSPA1B, HSPA7, HSPBAP1, HSPH1, IAPP, IDS, IFI27, IFT57, IKBKE,
ILF3-DT, IMPA1, IRF8, JAK1, KATNBL1, KBTBD8, KCNB2, KCNK12, KCTD8, KIAA0513, KISS1R, KLKB1, KPNA2, KPNA3, LINC00921, LMBR1, LOC286437, LRRC37A4P, LRRC42, LRRC57, LRRN3, LTB4R, LYL1, MAB21L4, MANSC4,
MAP7D3, MAPK6, MB21D2, MECOM, METAP1D, MFAP1, MFF, MFSD1, MINDY3, MIR1204, MIR371A, MIR448, MORF4L2, MOV10, MR1, MRPL48, MRPS17, MRPS28, MTAP, MTLN, MTTP, MVB12A, MYBPC3, NADK, NECTIN3,
NFU1, NFYC-AS1, NGDN, NINL, NIPSNAP2, NPFFR2, NR0B1, NRBF2, NUDT7, OCEL1, OLIG3, OR4C45, OR7G2, OTOF, PAK1, PAPSS1, PARP3, PCSK5, PELI1, PGLS, PI16, PIN4, PNMA1, POLR3K, POMT2,
POP4, PRC1, PROK2, PSMD1, PSMG3-AS1, PTCHD3, PTGR3, RABEP1, RASEF, RBM42, RBM45, RDH16, RFPL1, RIGI, RIMKLB, RIMOC1, RITA1, RMI2, RNASEH1, RNF157, RNU2-1, ROBO3, RPP14, RRP15, RRP8,
RUVBL2, SCAF4, SCML1, SCN2A, SDE2, SDHD, SEC62, SERPINE2, SETD6, SFT2D3, SIPA1L1, SLC25A22, SLC35B3, SLC35D4, SLC35F2, SLC61A1, SLK, SNORA11D, SNORD11, SNTB1, SPATS2L, SPSB2, SRBD1, SRXN1, STYXL1,
SUGT1, TAB2, TAF2, TAF7, TC2N, TCFL5, TCL1B, TCTN1, TEPSIN, TFCP2, THRAP3, THUMPD2, TIGD7, TIPE1, TM2D2, TMEM186, TMX3, TNFSF10, TOMM34, TPCN2, TPMT, TRAPPC10, TRIM46, TSHZ3, TSN,
TTC14, TTL, TUBB2A, TUBG2, TYW2, UBXN2B, USP46, USPL1, UTP15, VAV3, VPS37A, VPS9D1, WASHC5, WBP4, WDR12, WFS1, WSB2, XXYLT1, YBX3, ZKSCAN2, ZKSCAN4, ZNF225, ZNF234, ZNF239, ZNF341,
ZNF470, ZNF507, ZNF593, ZNF621, ZNF696, ZNF7, ZNF91

Down-regulated or lower (318):
LRRC46, OR51T1, NDP, LDAH, GTPBP10, TOP1, PARS2, TPR, HDAC11, SIX4, MYT1, HNRNPF, MIR181A2HG, HK2, LLGL1, MTM1, HOXC9, LYG2, SNX30, USP45, APCDD1L, PRPF39, MRPL52, DUSP14, FBXO15,
SPDL1, FRZB, GC, RPL39L, DEFB106B, CTCFL, TLR5, FAAP24, ZFR2, DLGAP4, CRLF3, TTTY2B, ALS2, BMP2, CEP85, BBS1, ATF5, NUP62CL, GUSBP11, DEFA5, SGCB, MTFR1L, ADAM2, TRMT2B, CXCL16,
LRRC32, SCARNA11, SWI5, PIK3R4, CATSPERE, HAS3, MIR106A, SIRAL1, NPTX2, LAMC3, NXPH1, MYOM1, SEMA6A, CFAP119, PPIEL, TGDS, ARHGAP10, DIPK2A, LHFPL4, RAB11FIP5, SNORD7, CPD, ZNF841, MOK, LIF,
NEFH, ABCB8, SNORD15B, MEOX1, SCGB1B2P, ZSCAN16, VCAN, WDR49, UGT2B28, SFMBT2, DLGAP4-AS1, SLC13A4, STX18, SNORD113-3, ZNF418, LIN54, ELFN2, SUPT3H, TMC5, RASL12, ZNF219, VRK1, ADRB2, CRIP2, RNF175,
CCDC85B, MLLT3, AOAH, FBXO25, CMTM1, IRF4, LRRC28, CELA1, PRF1, NPR2, ENPP2, ZBTB9, SLC18A2, FNIP1, MGAT4B, MAP3K12, SNRPD3, ACKR3, GAS5, SNORA14B, CRIPAK, ARNT, MOGS, TRPM1, USP12,
ERGIC1, IPO11, CYP2J2, HEG1, MTHFD2, KLHL35, LINC02913, AFAP1L1, ADO, ALMS1, KCNJ2, FAM223A, NSMCE2, NEK6, DNAJC22, KRT40, ZNF185, PAK3, RTTN, ESRRA, DXO, TMEM169, C4A, MPHOSPH9, DNAAF10,
COQ2, PAAF1, IPMK, DNAJC14, H2AZ2, LOC153684, B3GALNT2, SPTBN2, TRDN, GPRC6A, ATP1B4, STUB1, AOX2P, EIF3IP1, TMEM250, LNX1, PPFIA4, AURKA, ZFP42, MIR744, CCL8, SFXN1, ZNF551, CDS1, ZC3H10,
CDKN2AIP, SLC6A7, UFD1, MGARP, NMNAT1, NPHP3-AS1, MCM3AP-AS1, PROM1, FCN1, FFAR1, EID3, CCNF, CTU1, SIPA1L3, TCEAL2, MAP3K11, SART3, DPYSL4, ADAMTSL2, PRR5L, TIMM29, PDCL, NKG7, FUT7, P2RX7,
TRIM49D2, ACTMAP, C12orf76, CCL3L3, CHCT1, FOXC2, PHF6, MLF2, SPPL2C, PALS2, ABCA9, PFKFB4, ZNF514, EOMES, CHIC2, ARHGEF12, C17orf67, RIN1, UBN2, CMTM6, CEACAM1, MED11, HEATR6, SYT6, ITPRIPL2,
DEFB106A, AFF4, RNF2, BIN3, MYB, MIRLET7F1, TYROBP, LINC00667, PUS7, PDK3, CRYL1, RETSAT, PIGK, SRCIN1, JADE3, NUAK1, GCFC2, ATG5, PCAT18, ATP8A2, SULT6B1, LRATD2, WNT7A, MYO5A, GABRB1,
DLEC1, AASS, ACSF2, SIRPD, OTULIN, ARIH2OS, MGST2, CHRNA6, C8orf44, KCNJ16, SNORA14A, ZMYM4, APOBEC3C, LMTK2, TBCK, CSF1R, RHBDD3, NPM3, LDB2, SCLT1, IGFL3, TNIP3, TBX10, DUS3L, RHPN1,
ZFHX3, ZNF454, ADGRF3, SCAPER, TSHZ2, PJA1, AMOT, METTL4, WASF2, SRRD, KLHL34, SNORA18, FAR1, PCARE, TSPAN9, DPY19L4, ABITRAM, SAXO1, TCHP, COPG1, PACSIN1, FAM91A1, CLASRP, LOC100128398, ZNF410,
USP37, SRGAP1, MSX2P1, RNF168, GRIK5, SEC24C, BRD7P3, DCUN1D2, PDCD6IP, MACIR, CRLS1, SLC16A3, LIX1L, PPP2R5B, P2RY11, MYBL1, GTF2A1L, ARID3A

Gene set: systemic lupus erythematosus DOID-9074 human GSE55447 sample 1072
Study: GSE55447
